Organism: Homo sapiens
Source: CM4AI KOLF21J CRISPRi Gene Perturbation Atlas, Harmonizome

Up-regulated genes (256):
AAGAB, ABCA10, ABCC9, ACOT1, ACTL8, ADAMTS15, ADGRV1, ADRA2A, AIPL1, AKR1C2, ALAS2, AMPD1, ANGPTL7, ARHGAP15, ARHGAP20, ARMH2, ASB9, ASCL3, ASIC3, ASTL, ATXN7L2, B4GALNT1, BARX2, BDH1, BMS1,
BTN1A1, C1GALT1C1L, C1orf105, CALML6, CAVIN4, CCIN, CCL27, CD8A, CDHR5, CDIP1, CEBPZOS, CFAP97D1, CFAP97D2, CGN, CHI3L2, CIMIP2C, CIMIP5, CLCNKA, CLCNKB, COX7B2, CPNE5, CSTA, CTSF, CTXN2, CX3CR1,
CXCL1, CYP2W1, DDN, DEDD, DEFB134, DMAC2L, DNAAF1, DNAH3, DNAJB6, DPEP2, DRC5, DRD2, DRICH1, DSG3, DUSP10, DYNC1I1, EAF2, EFCAB5, EGFLAM, EGLN3, FABP9, FAHD2A, FAM114A2, FAM237B, FAM25G,
FAM90A26, FAM9B, FLRT3, FNBP4, FOLR1, FOXS1, GALNTL5, GATA5, GBA3, GCM2, GCNT3, GDA, GFRA4, GJA9, GOLGA8T, GPR149, GPR176, GPR22, GPR52, GSG1L, GYPB, HAPLN2, HELZ, HEPHL1, HIC2,
HLA-DQA1, HORMAD1, HPSE2, HSF4, HUS1B, IFITM10, IL10RA, IL12RB2, IL16, IL23R, IL33, IMPACT, INSIG2, IQCH, IRAG2, ISL1, ISM2, JSRP1, KAT5, KAZALD1, KCNE1, KCNE2, KCNE4, KCNJ4, KCNV1,
KDM3B, KDM4A, KISS1, KLK15, KRT86, KRTAP5-10, LIX1L, LOC122455342, LRP2, MAG, MAMDC4, MAP7D2, MAPK11, MCCD1, MEIOSIN, MMP12, MMP21, MOG, MRAP2, MRLN, MRPL22, MS4A6A, MYO16, NACA2, NAXD,
NDUFAF5, NIPAL3, NLRP7, NPFF, NPIPA1, OFD1, OMD, OR10G7, OR4D1, OR56B1, OR5V1, P2RX3, PALB2, PARP1, PAX5, PCDHB1, PCDHGA4, PCDHGC4, PCNT, PIH1D2, PIK3R6, PLA2G4D, PLPP6, POLR3D, PPP2R3B,
PPP3CC, PRICKLE3, PRSS2, PRSS33, PVALEF, RAB40AL, RAB6A, RAPSN, RASAL1, RNASE11, RND1, RNF149, ROPN1L, S100A4, SAMD1, SART1, SCAMP5, SCNN1G, SEMA4D, SERINC4, SERPINI1, SETDB1, SH2D6, SH2D7, SHH,
SLA2, SLC22A13, SLC35D4, SLC46A3, SLC50A1, SLC6A18, SMIM32, SOWAHC, SPATS1, SPDEF, SPRR2A, SPTLC2, SSTR5, ST18, ST6GALNAC2, STOML3, SYNGR4, TBC1D10C, TIMD4, TLR3, TMEM132C, TMEM217, TMEM238L, TMEM272, TMEM95,
TMPRSS11E, TNFRSF11B, TNFRSF13C, TNFRSF19, TNKS, TOPAZ1, TOPORS, TRAF3IP3, TRIM5, TRNAU1AP, TRPC7, TRPM2, TSNAXIP1, TTR, TUBB8, TYRP1, UGT1A8, ULK4, UMOD, UTS2R, VCP, VSTM1, VWA3B, WBP2NL, WNT11,
XKR8, ZAR1, ZC3HAV1, ZNF217, ZNF280B, ZNF366

Silenced gene: SLC38A2
